# gabapentin-5875

Organism: Homo sapiens
Source: Harmonizome dataset CMAP Signatures of Differentially Expressed Genes for Small Molecules
Set type: small molecule perturbation
Association: gene-small molecule associations by differential expression of gene following small molecule perturbation
Measurement: gene expression by microarray

Increased expression (98):
AASS ABL2 ADRA1D AGT ANXA10 APC APOL2 ARAP1 ARHGAP26 ARHGEF16 ATG10 BAIAP3 BRF2 CACNA1A CACTIN CEMIP CEP295 CISH CITED2 CNMD CREBBP DBF4B DCN DDN DMBT1
DNAAF1 ENO3 EPB41L4B EPHB2 FASLG FBXW4P1 FCER1G GGA2 GNAQ GNL3LP1 GPD2 HPS1 HPS4 IDUA IL11 INSR IQCK IRAG2 IRX4 KANSL1L LAMP1 LIPE LMF2 LRP6 LRRK1
MAPK11 MAU2 MEGF8 MRM1 MTMR8 MYF5 MYL10 NEB NF2 PASK PBOV1 PCDH17 PI4K2A PIP5K1A PITX1 PLCB1 PLXNB3 PRDM9 PRKCA PRLR PRSS8 PSKH1 RAB26 RALGAPA1 RNPEPL1
RPP25 SAA4 SIX3 SMOX SNTB2 SPOCK2 SPTLC2 SYN3 TACC1 TAS2R10 TBL2 TIMM50 TK2 TM2D1 TSPOAP1 TTC38 UBOX5 USP19 WNK1 YY1 ZBTB20 ZNF500 ZNF749

Decreased expression (99):
- AATF (apoptosis antagonizing transcription factor)
- ACKR3 (atypical chemokine receptor 3)
- ADRB2 (adrenoceptor beta 2)
- AHDC1 (AT-hook DNA binding motif containing 1)
- ALG12 (ALG12 alpha-1,6-mannosyltransferase)
- AMIGO2 (adhesion molecule with Ig like domain 2)
- AMT (aminomethyltransferase)
- ANKRD36 (ankyrin repeat domain 36)
- APOBEC3B (apolipoprotein B mRNA editing enzyme catalytic subunit 3B)
- ATG2B (autophagy related 2B)
- AUH (AU RNA binding methylglutaconyl-CoA hydratase)
- BIK (BCL2 interacting killer)
- C1orf159 (chromosome 1 open reading frame 159)
- CAPN15 (calpain 15)
- CCDC106 (coiled-coil domain containing 106)
- CCNA1 (cyclin A1)
- CCS (copper chaperone for superoxide dismutase)
- CDADC1 (cytidine and dCMP deaminase domain containing 1)
- CDKN2D (cyclin dependent kinase inhibitor 2D)
- CLDN14 (claudin 14)
- CLIP4 (CAP-Gly domain containing linker protein family member 4)
- COMMD10 (COMM domain containing 10)
- CRADD (CARD and death domain containing adaptor protein)
- CRELD1 (CRELD disulfide isomerase 1)
- CWC25 (CWC25 spliceosome associated protein)
- DGCR11 (DiGeorge syndrome critical region gene 11)
- DGKD (diacylglycerol kinase delta)
- DHRS11 (dehydrogenase/reductase 11)
- DYRK3 (dual specificity tyrosine phosphorylation regulated kinase 3)
- EGF (epidermal growth factor)
- EIF2AK2 (eukaryotic translation initiation factor 2 alpha kinase 2)
- ERCC2 (ERCC excision repair 2, TFIIH core complex helicase subunit)
- ESM1 (endothelial cell specific molecule 1)
- EXOC5 (exocyst complex component 5)
- FAAP100 (FA core complex associated protein 100)
- FAM222B (family with sequence similarity 222 member B)
- FANCF (FA complementation group F)
- FGF13 (fibroblast growth factor 13)
- GPATCH2 (G-patch domain containing 2)
- HDAC9 (histone deacetylase 9)
- HLX (H2.0 like homeobox)
- HOOK1 (hook microtubule tethering protein 1)
- HOXC10 (homeobox C10)
- IFT54 (intraflagellar transport 54)
- ILK (integrin linked kinase)
- IRAK4 (interleukin 1 receptor associated kinase 4)
- KLHL26 (kelch like family member 26)
- KMT5A (lysine methyltransferase 5A)
- LOC730101 (uncharacterized LOC730101)
- LRFN3 (leucine rich repeat and fibronectin type III domain containing 3)
- MAGEF1 (MAGE family member F1)
- MOXD1 (monooxygenase DBH like 1)
- MUM1
- NAG18
- NCS1 (neuronal calcium sensor 1)
- NCSTN (nicastrin)
- NDE1 (nudE neurodevelopment protein 1)
- NRBP1 (nuclear receptor binding protein 1)
- OPLAH (5-oxoprolinase, ATP-hydrolysing)
- OXSM (3-oxoacyl-ACP synthase, mitochondrial)
- PCCB (propionyl-CoA carboxylase subunit beta)
- PECR (peroxisomal trans-2-enoyl-CoA reductase)
- PHLDA3 (pleckstrin homology like domain family A member 3)
- PIGA (phosphatidylinositol glycan anchor biosynthesis class A)
- PIM2 (Pim-2 proto-oncogene, serine/threonine kinase)
- PLAC1 (placenta associated 1)
- PLCB3 (phospholipase C beta 3)
- PLEKHO2 (pleckstrin homology domain containing O2)
- PPT2 (palmitoyl-protein thioesterase 2)
- RGCC (regulator of cell cycle)
- RNF122 (ring finger protein 122)
- SALL2 (spalt like transcription factor 2)
- SCAI (suppressor of cancer cell invasion)
- SCAMP5 (secretory carrier membrane protein 5)
- SCMH1 (Scm polycomb group protein homolog 1)
- SGPP1 (sphingosine-1-phosphate phosphatase 1)
- SH3BGR (SH3 domain binding glutamate rich protein)
- SH3TC2 (SH3 domain and tetratricopeptide repeats 2)
- SLC12A8 (solute carrier family 12 member 8)
- SMU1 (SMU1 DNA replication regulator and spliceosomal factor)
- SND1-IT1 (SND1 intronic transcript 1)
- SOD3 (superoxide dismutase 3)
- STAG3L4 (STAG3 cohesin complex component like 4 (pseudogene))
- TAGLN3 (transgelin 3)
- TLN1 (talin 1)
- TMC7 (transmembrane channel like 7)
- TMEM156 (transmembrane protein 156)
- TOP6BL (TOP6B like initiator of meiotic double strand breaks)
- TPST2 (tyrosylprotein sulfotransferase 2)
- TRDMT1 (tRNA aspartic acid methyltransferase 1)
- TUBG2 (tubulin gamma 2)
- TUT1 (terminal uridylyl transferase 1, U6 snRNA-specific)
- UBE2NL (ubiquitin conjugating enzyme E2 N like (gene/pseudogene))
- VPS11 (VPS11 core subunit of CORVET and HOPS complexes)
- VPS35L (VPS35 endosomal protein sorting factor like)
- YJU2 (YJU2 splicing factor homolog)
- ZNF571 (zinc finger protein 571)
- ZNF668 (zinc finger protein 668)
- ZSCAN26 (zinc finger and SCAN domain containing 26)
